# CPC006 HCC515 24H-tl hras26 brd-k01877528-10.0

Organism: Homo sapiens
Source: Enrichr library LINCS L1000 Chem Pert
Set type: genes differentially expressed after treatment with a drug or compound
Resource: https://clue.io/

Up-regulated or higher (122):
CYLD, BAZ2A, SULT1E1, YME1L1, JPT2, MIA2, MLEC, IGHM, ADAMTS8, SYK, PAIP1, MRPS12, TLL2, DICER1, PAX4, PMM2, ERLIN1, WASHC3, PLCE1, TBC1D1, MIS18A, PARD3, ACBD3, KRT5, TAX1BP1,
ITGB1BP1, CACNG5, KLHL26, HUS1, CEP76, L1CAM, MAB21L1, CLU, RAB3GAP1, TAF4, RNF34, NPRL3, CFH, DNASE1L2, INF2, CCR9, INVS, CPD, CRBN, ITGA10, CCND1, NR0B1, PTK2B, TAPBPL, CAPRIN1,
ANKRA2, HLTF, NAP1L1, CPSF4, ANXA7, EI24, PIH1D1, LRPAP1, MPC2, EDA, ITPK1, OAT, WWOX, CD4, SOS2, CD44, ASB4, ARHGAP28, KDM4A, CAV2, CYP2E1, KATNA1, MAMLD1, HUNK, TRAM2,
ST6GAL1, A4GALT, JAG2, HSPH1, HSP90B1, NRP2, PKP3, ADRA1A, RELB, SYTL2, LOX, CYP1A2, CAPN10, CEP68, TCP11L1, LMO4, LOC145678, MELK, IFT122, NEMP1, ERAP1, LAMB4, SFRP1, ACD, DSTNP2,
AGO2, ENSA, AASS, ABI2, MARS1, PDE3B, DNMT1, TNK2, COL1A1, LHX2, CAPZA2, HAVCR1, NR0B2, UBQLN2, DDX18, TJAP1, IL16, CDHR1, HTR5A, VIPAS39, NPAS2, MLNR

Down-regulated or lower (121):
ABCC3 ACAT1 ADAM3A ADAM5 ADAMTS2 ADAMTS9 ADCY2 ADGRB3 AGGF1 AKR1C1 ALAD ALOX12 ALOX12B AMD1 ANXA2 AP3S2 AP4S1 API5 APOA1 ARHGAP35 ARL1 ASAP3 ASB1 ASIC2 ASMT
ATF4 ATF7IP ATP6V1D AURKA B4GALT7 BABAM2 BID BNIP3L BUB1 CACNB1 CALD1 CALM1 CASP10 CCN2 CD55 CD86 CDH18 CDH2 CDKN1C CHST3 CIAO3 CIB2 CLPP CNOT4 CNTLN
CPNE6 CREBBP CREBZF CRK CTSH DAO DAXX DCAKD DEGS1 DNAAF2 DNAJC7 DSCC1 DYNLL1 EED EGFR EIF2D EIF4EBP1 EPRS1 EVA1B F11R FAM13A FBXW4P1 FERMT2 FGFR2 FH
FOLH1 FPGT FUT2 GABRG2 GARNL3 GFI1B GM2A GMIP GTF2E2 GUCY1A2 GUK1 HAMP HNRNPU HROB HTRA1 IKBKE IL1B IPO13 JMJD6 KHDC4 LRRC41 LSR NT5DC2 NTRK2 OXCT1
PAFAH1B3 PRKCQ PSMG1 PTK2 RAB31 RAE1 RETREG2 RPL39L RPN1 SACK1E SATB1 SHC1 SMNDC1 STAT5B TGFBR2 TIMM17B TMEM259 TOR1A TRAM2 UTP25 YJU2
